Organism: Homo sapiens
Source: CM4AI KOLF21J CRISPRi Gene Perturbation Atlas, Harmonizome

Up-regulated genes (228):
ACCSL, ACTR8, ADAMTSL2, ADGB, AHCYL1, ANK2, ANKRD40CL, ANKRD62, ARHGAP15, ARL13A, ASB4, ASCL5, ATOH8, B4GALT3, BAZ2A, BDKRB1, BIN2, BPI, BPIFB3, BTK, CATSPERZ, CCDC137, CCDC170, CD274, CDS1,
CEACAM20, CELA2A, CEP104, CFAP184, CFAP206, CFAP45, CFAP96, CIMIP4, COMMD2, COMP, COPA, COPS7B, CORIN, CPLANE2, CR1, CREB3L3, CRX, CSNK2A3, CTAG2, CTSW, CWC22, CXCL2, DAPP1, DBX2, DEFB1,
DES, DHH, DHRS7C, DMRTB1, DRD1, DUS3L, DYDC1, ECM1, EIF4EBP1, EMX2, ERVV-1, F2, FAM149A, FOXRED1, GABARAPL1, GABRG3, GATA4, GDF10, GFAP, GJB3, GJB4, GLIPR1L2, GM2A, GMNC, GPD1,
GPR149, GPR37L1, GPR62, GPR75, GPR87, GZMM, HBA1, HCRTR2, HDDC2, HHATL, HLA-DQA1, HLX, HSD3B7, HSPA13, HSPB9, IL31RA, IRAG2, IRS4, ITGB7, ITIH2, KCNA2, KCNA5, KCNA6, KCNE2, KIFBP,
KLHL33, KRABD5, KRT23, LAMB3, LMX1B, LONRF3, LPIN2, LRTM3, LUZP4, LY6G6C, LY6S, LY86, LYSMD3, MAB21L2, MAGEC3, MAP3K19, MBOAT4, MINDY4, MIS18BP1, MPP1, MRAP2, MRPL42, MRPS11, NKAPL, NOD2,
NPFF, NPIPA7, NTN5, NXNL1, OAZ3, OCSTAMP, OLIG2, OPRM1, OR1D2, OR2W3, OR52H1, OR56A5, OTOF, OVOL1, PADI6, PAK1, PASD1, PCDHB11, PCDHB13, PCDHGB5, PDIA2, PFKFB4, PIK3C2G, PLA2G5, PLD1,
PLG, PMCH, PMIS2, POU2AF1, POU3F3, PPP1R14C, PRDM7, PRR15L, PTGER4, RABGGTA, RAD21L1, RBMXL3, RDH8, RGS21, RORC, RPP38, RPS6KA6, RSAD2, RSPH10B2, SAMD5, SAMD9, SCN2B, SEC14L3, SERPINE1, SERTM2,
SETSIP, SHE, SIRPG, SIRT2, SLC22A11, SLC22A7, SLC25A47, SLC9C2, SLCO2B1, SLITRK6, SNX27, SPAAR, SPACA5, SPHKAP, SPRR2F, ST6GALNAC2, STX11, SUGP1, SURF6, TAGAP, TBC1D10C, TCEA3, TCF23, TCN1, TDRD1,
TEKT2, TGFB1, THEMIS, THSD1, TLR7, TMC2, TMEM100, TMEM156, TMEM217, TMEM35B, TMEM39B, TMEM74B, TMIGD3, TMPRSS12, TMPRSS7, TNFRSF4, TOP3B, TRIM7, TRPV3, TTC16, TTC22, TTC8, TTR, VSIR, VSX1,
VTN, YWHAQ, ZCCHC12

Silenced gene: PPM1N
